Clozapine
Homo sapiens, Enrichr library LINCS L1000 Chem Pert Consensus Sigs

Set type: genes differentially expressed after treatment with a drug or compound
Resource: https://maayanlab.cloud/sigcom-lincs/#/Download

Up-regulated or higher (246):
ADA, ADRB2, AKR1C1, AKR1C2, AKR1C3, ALOX5, AMIGO2, AMOTL2, ASNS, ASPM, ATAD2, ATP6V1D, AURKB, BABAM1, BANF1, BCL7B, BIRC5, BLVRB, BRMS1, BUB1, BUB1B, CA12, CA2, CARMIL1, CAV1,
CCNA2, CCNB2, CCNF, CD36, CDC20, CDC7, CDCA3, CDK1, CDKN2C, CDKN3, CENPE, CENPF, CENPU, CENPX, CEP55, CFB, CFD, CHAC1, CKAP2, CKS1B, CKS2, CLGN, CLU, CNPY3, COBLL1,
COPE, CPSF4, CXCL10, CXCL11, CXCL9, CYB5A, CYC1, DBF4, DBI, DCK, DDX39A, DEPDC1, DHCR24, DLGAP5, DNAJA3, DNMT1, DSE, E2F8, ECT2, EEF1A2, EIF1AY, EMC6, EMP2, ESPL1, EZH2,
FANCG, FARSA, FASN, FASTKD3, FBXO5, FIS1, FKBP4, FOXM1, FST, FUT1, GEMIN2, GINS1, GINS2, GLUL, GMPR, GTF2A2, GTSE1, HMMR, HOXC10, HSPB6, ID1, IDH3A, IFRD2, IL32, IMP4,
IMPA2, INHBB, ITGAE, KDM5D, KIF11, KIF14, KIF18B, KIF20A, KIF23, KIF4A, L1CAM, LSM4, LTB, MAD2L1, MCM10, MCM6, MDFIC, MEIS2, METTL18, MFAP4, MID1IP1, MKI67, MLST8, MRM2, MRPL12,
MRPL58, MRPS12, MRPS16, MRPS28, MRPS7, MRTO4, MTCL1, MTRR, MYBL1, MYC, NAT1, NAV3, NCAPG, NDC80, NEDD4, NEK2, NIT1, NMU, NNMT, NOL11, NPY1R, NREP, NUP37, NUPR1, NUSAP1,
NXN, ODC1, OIP5, ORC5, P3H2, PAFAH1B1, PAM16, PAXIP1, PBK, PCLAF, PEA15, PFKM, PIN1, PITX1, PLEKHF2, PLK1, PMM2, POLA2, POLE2, POLR3K, POP4, POP7, PPL, PRC1, PRIM1,
PSAT1, PSMC3, PSRC1, PTGER3, PTP4A3, PTTG1, PUF60, RAB8A, RACGAP1, RAD1, RANBP1, RBX1, RMND5B, RNASEH2A, RPS4Y1, RRM2, RTN2, RUVBL1, S100A14, S100A8, S100A9, SAC3D1, SHB, SLC1A3, SLC2A4RG,
SLC38A1, SLC7A5, SNAP25, SNRNP25, SPC25, SPDL1, SPTAN1, ST6GALNAC5, STIP1, SUB1, SUSD4, SUV39H1, SYT1, TACC3, TBC1D16, TBC1D9, TENT4A, TFAP2A, TGFBI, TK1, TM7SF2, TMEM126B, TMEM259, TMEM70, TMSB15A,
TNNT1, TOP2A, TPSAB1, TPSB2, TPX2, TRIB3, TTK, TXNDC9, UBE2C, UBE2L3, UBE2M, UCP2, USP7, VBP1, VCAM1, VPS72, VRK1, WASF1, YME1L1, ZBTB18, ZWINT

Down-regulated or lower (248):
A2M, ABCB1, ACTA2, ADAM8, ADD3, AHR, AKAP12, AKAP7, AKIRIN1, AKT3, ALDH1A2, ALDOC, ALOX5AP, AMPD2, ANXA1, AOC1, ARMCX3, ASAP2, ATF3, ATP1B3, ATP8B1, AZIN1, BAG3, BBX, BCL2A1,
BGN, BHLHE41, BNIP3, BNIP3L, BRD2, C5AR1, CAPN3, CCDC28A, CCN2, CCNG1, CD74, CD93, CDH1, CDH19, CDH3, CDKN1A, CES1, CLDN10, CLDN8, CLEC2B, CMTM6, CNN1, COCH, COG7, COL14A1,
COL15A1, COL6A3, COL9A3, CRABP1, CRELD2, CSGALNACT2, CXADR, CXCL8, CYFIP2, DIO1, DLK1, DMD, DNAJB4, DSP, EDEM1, EDN3, EHF, ELF5, ENO2, EPCAM, ERP44, ETV5, EYA1, F2RL1, FAM162A,
FCGBP, FERMT1, GABARAPL1, GABRP, GALNT11, GALNT12, GLDC, GLIPR1, GNAI1, GNAQ, GOLGA8A, GOLGA8H, GPM6B, GPR137B, HCLS1, HERPUD1, HEY1, HLA-B, HLA-DRB1, HOMER1, HSP90B1, HTR2B, ID4, IER3, IFI27,
IFITM1, IL2RG, INAVA, INHBA, IQGAP2, IRF6, IRS2, ITM2C, IVNS1ABP, JMJD1C, JOSD1, KCTD12, KDM3A, KLF4, KLF6, KLHL24, LEFTY1, LGMN, LONP2, LRRFIP1, LY75, LYN, MAFF, MAP1LC3B, MAST4,
MATN2, MBP, MCAM, MGP, MKNK2, MLF1, MSN, MTUS1, MUC16, MUC2, MUC5B, MXI1, MYH11, MYLIP, NDRG1, NDRG2, NFIL3, NR4A1, NR4A2, NR4A3, NT5E, NTRK2, OAT, OLFM4, PABPC3,
PABPC4, PACSIN3, PADI2, PCSK1, PCSK1N, PDCD4, PDE8B, PDGFRA, PDIA3, PEG3, PERP, PHF1, PHLDA1, PJA2, PLAT, PLEKHB1, PLLP, PLP1, PLPP3, PLSCR4, PNKP, PNMA2, PNMA8A, PNRC1, PODXL,
POSTN, PRKCH, PROM1, PRUNE2, PTGS2, PTN, PTP4A1, PTPRN2, RALGDS, RARRES1, RASSF2, RBMS1, RCAN1, RGS1, RGS2, RGS4, RGS5, RIPK2, RNASET2, RNF128, RPS27L, RRAGD, RSRP1, S100P, SARAF,
SAT1, SCD5, SCG5, SCGB2A1, SERINC5, SESN1, SFRP1, SFRP4, SGK1, SH3YL1, SLC1A1, SLC25A36, SLC2A3, SLC4A4, SLC67A1, SMARCA2, SMC1A, SORBS2, SOX10, SPARC, SPATA2L, SPINK2, SPRY2, SRGN, SRPX,
STC1, STXBP2, SYNM, TACC1, TARBP1, TBC1D4, TCF7, TCIM, TCN1, TF, THBS4, TM4SF1, TMX4, TNFAIP3, TREM1, TSPAN1, TUBA1A, UGT2B28, VGLL4, VLDLR, WWTR1, ZFP36, ZNF331
